# NES-Q28 Vs NLS-Q28 Changed Genes In PC12 Cells GSE26933

Organism: Homo sapiens
Source: Enrichr library HDSigDB Human 2021
Set type: gene signatures collected for Huntington's disease research
Resource: https://www.hdinhd.org/

Genes (28):
HTRA1, SLC43A1, ZNF483, MORC4, FXYD5, GJB5, SPARC, IFITM3, IFITM1, ARID5B, CYP2C19, OLFML3, CYP2C9, IFITM2, MMP25, DEGS1, PLTP, BMP2, NFKB1, RENBP, TPSAB1, PTPN18, CYP2C18, S100A11, CXCL14,
AGBL4, TPSB2, TPD52L1

Study: GSE26933
